ribostamycin-6765
Homo sapiens, Harmonizome dataset CMAP Signatures of Differentially Expressed Genes for Small Molecules

Set type: small molecule perturbation
Association: gene-small molecule associations by differential expression of gene following small molecule perturbation
Measurement: gene expression by microarray

Increased expression (100):
- CYP3A4 (cytochrome P450 family 3 subfamily A member 4)
- TFPI (tissue factor pathway inhibitor)
- PKNOX2 (PBX/knotted 1 homeobox 2)
- C1QL1 (complement C1q like 1)
- AKT3 (AKT serine/threonine kinase 3)
- RALGPS2 (Ral GEF with PH domain and SH3 binding motif 2)
- TUBA3C (tubulin alpha 3c)
- MYCN (MYCN proto-oncogene, bHLH transcription factor)
- NPY1R (neuropeptide Y receptor Y1)
- JUN (Jun proto-oncogene, AP-1 transcription factor subunit)
- LLPH (LLP homolog, long-term synaptic facilitation factor)
- PEX1 (peroxisomal biogenesis factor 1)
- EGFL7 (EGF like domain multiple 7)
- BMP1 (bone morphogenetic protein 1)
- PML (PML nuclear body scaffold)
- NFKB2 (nuclear factor kappa B subunit 2)
- CDC42EP2 (CDC42 effector protein 2)
- HMGA1 (high mobility group AT-hook 1)
- CHKB (choline kinase beta)
- EHD2 (EH domain containing 2)
- NDRG2 (NDRG family member 2)
- ZNF34 (zinc finger protein 34)
- CACFD1 (calcium channel flower domain containing 1)
- COL6A1 (collagen type VI alpha 1 chain)
- RECQL5 (RecQ like helicase 5)
- ADAM17 (ADAM metallopeptidase domain 17)
- RAD51 (RAD51 recombinase)
- PHLDA1 (pleckstrin homology like domain family A member 1)
- IL1B (interleukin 1 beta)
- FLJ22184
- CLCN7 (Cl-/H+ antiporter 7)
- PI4K2A (phosphatidylinositol 4-kinase type 2 alpha)
- DNAJB12 (DnaJ heat shock protein family (Hsp40) member B12)
- YTHDC2 (YTH N6-methyladenosine RNA binding protein C2)
- JAK2 (Janus kinase 2)
- ETAA1 (ETAA1 activator of ATR kinase)
- IKBKE (inhibitor of nuclear factor kappa B kinase subunit epsilon)
- ZNF37BP (zinc finger protein 37B, pseudogene)
- GOSR2 (golgi SNAP receptor complex member 2)
- PARG (poly(ADP-ribose) glycohydrolase)
- OR2F1 (olfactory receptor family 2 subfamily F member 1)
- SRF (serum response factor)
- CALD1 (caldesmon 1)
- ARTN (artemin)
- TBC1D30 (TBC1 domain family member 30)
- EGF (epidermal growth factor)
- GSPT1 (G1 to S phase transition 1)
- PAIP2B (poly(A) binding protein interacting protein 2B)
- GALNT12 (polypeptide N-acetylgalactosaminyltransferase 12)
- IL11 (interleukin 11)
- UTP18 (UTP18 small subunit processome component)
- PER3 (period circadian regulator 3)
- AKAP4 (A-kinase anchoring protein 4)
- MAPK8 (mitogen-activated protein kinase 8)
- EXOSC2 (exosome component 2)
- MMP16 (matrix metallopeptidase 16)
- GPR85 (G protein-coupled receptor 85)
- ANP32A-IT1 (ANP32A intronic transcript 1)
- SECTM1 (secreted and transmembrane 1)
- SFTPB (surfactant protein B)
- ITGB3 (integrin subunit beta 3)
- POLR2A (RNA polymerase II subunit A)
- DUSP6 (dual specificity phosphatase 6)
- HOXA4 (homeobox A4)
- RALGAPA1 (Ral GTPase activating protein catalytic subunit alpha 1)
- PLK3 (polo like kinase 3)
- PDE6B (phosphodiesterase 6B)
- HOXC5 (homeobox C5)
- CFLAR (CASP8 and FADD like apoptosis regulator)
- GPR15 (G protein-coupled receptor 15)
- LMF2 (lipase maturation factor 2)
- SAYSD1 (SAYSVFN motif domain containing 1)
- GPR157 (G protein-coupled receptor 157)
- CTBP2 (C-terminal binding protein 2)
- GUSBP3 (GUSB pseudogene 3)
- ETV6 (ETS variant transcription factor 6)
- RBM25 (RNA binding motif protein 25)
- SLC7A8 (solute carrier family 7 member 8)
- GK (glycerol kinase)
- FRAT2 (FRAT regulator of Wnt signaling pathway 2)
- POFUT1 (protein O-fucosyltransferase 1)
- LEPR (leptin receptor)
- STAT5B (signal transducer and activator of transcription 5B)
- MAPK7 (mitogen-activated protein kinase 7)
- MAST4 (microtubule associated serine/threonine kinase family member 4)
- ZNF277 (zinc finger protein 277)
- ENO2 (enolase 2)
- SERGEF (secretion regulating guanine nucleotide exchange factor)
- MBNL3 (muscleblind like splicing regulator 3)
- ZNF350 (zinc finger protein 350)
- TTC38 (tetratricopeptide repeat domain 38)
- SYT12 (synaptotagmin 12)
- PIGQ (phosphatidylinositol glycan anchor biosynthesis class Q)
- DUSP13B (dual specificity phosphatase 13B)
- SETD1B (SET domain containing 1B, histone lysine methyltransferase)
- NLE1 (notchless homolog 1)
- PHKA2 (phosphorylase kinase regulatory subunit alpha 2)
- SLC30A3 (solute carrier family 30 member 3)
- HYAL3 (hyaluronidase 3)
- ZNF552 (zinc finger protein 552)

Decreased expression (98):
- FOXI1 (forkhead box I1)
- FAM184A (family with sequence similarity 184 member A)
- ADGRG2 (adhesion G protein-coupled receptor G2)
- FURIN (furin, paired basic amino acid cleaving enzyme)
- PLD2 (phospholipase D2)
- RHBG (Rh family B glycoprotein)
- HIRA (histone cell cycle regulator)
- TUBA4B (tubulin alpha 4b)
- CDK3 (cyclin dependent kinase 3)
- CST6 (cystatin E/M)
- CHAC1 (ChaC glutathione specific gamma-glutamylcyclotransferase 1)
- R3HCC1L (R3H domain and coiled-coil containing 1 like)
- SLC44A1 (solute carrier family 44 member 1)
- USP5 (ubiquitin specific peptidase 5)
- SIRAL2 (SIR2 antiphage like 2)
- SH2D3A (SH2 domain containing 3A)
- TRAIP (TRAF interacting protein)
- GID4 (GID complex subunit 4 homolog)
- NNAT (neuronatin)
- DAGLA (diacylglycerol lipase alpha)
- PICK1 (protein interacting with PRKCA 1)
- IDI2-AS1 (IDI2 antisense RNA 1)
- MED9 (mediator complex subunit 9)
- HDAC7 (histone deacetylase 7)
- CCDC85C (coiled-coil domain containing 85C)
- H2BC15 (H2B clustered histone 15)
- FOXRED2 (FAD dependent oxidoreductase domain containing 2)
- PRICKLE3 (prickle planar cell polarity protein 3)
- LOC730101 (uncharacterized LOC730101)
- EPB41L5 (erythrocyte membrane protein band 4.1 like 5)
- CHST7 (carbohydrate sulfotransferase 7)
- SIGLEC15 (sialic acid binding Ig like lectin 15)
- DNAL4 (dynein axonemal light chain 4)
- LOC202181
- CD83 (CD83 molecule)
- MAN2C1 (mannosidase alpha class 2C member 1)
- ZNF747 (zinc finger protein 747)
- MFGE8 (milk fat globule EGF and factor V/VIII domain containing)
- IRF7 (interferon regulatory factor 7)
- CRLF1 (cytokine receptor like factor 1)
- SAMD9 (sterile alpha motif domain containing 9)
- GAMT (guanidinoacetate N-methyltransferase)
- CLSPN (claspin)
- SOX12 (SRY-box transcription factor 12)
- CACNA2D2 (calcium voltage-gated channel auxiliary subunit alpha2delta 2)
- VN1R1 (vomeronasal 1 receptor 1)
- SLIT2 (slit guidance ligand 2)
- CNPY3 (canopy FGF signaling regulator 3)
- LIME1 (Lck interacting transmembrane adaptor 1)
- EMSY (EMSY transcriptional repressor, BRCA2 interacting)
- USP27X (ubiquitin specific peptidase 27 X-linked)
- CGA (glycoprotein hormones, alpha polypeptide)
- ARRB1 (arrestin beta 1)
- F2R (coagulation factor II thrombin receptor)
- ZBTB22 (zinc finger and BTB domain containing 22)
- CORT (cortistatin)
- RNF170 (ring finger protein 170)
- GAS2 (growth arrest specific 2)
- RAB17 (RAB17, member RAS oncogene family)
- B3GNT3 (UDP-GlcNAc:betaGal beta-1,3-N-acetylglucosaminyltransferase 3)
- USB1 (U6 snRNA biogenesis phosphodiesterase 1)
- METTL8 (methyltransferase 8, tRNA N3-cytidine)
- CYP2B7P (cytochrome P450 family 2 subfamily B member 7, pseudogene)
- MINDY1 (MINDY lysine 48 deubiquitinase 1)
- TMEM53 (transmembrane protein 53)
- KPTN (kaptin, actin binding protein)
- CD82 (CD82 molecule)
- JMJD4 (jumonji domain containing 4)
- STAG3 (STAG3 cohesin complex component)
- SEMA4D (semaphorin 4D)
- PLEKHF1 (pleckstrin homology and FYVE domain containing 1)
- SCML2 (Scm polycomb group protein like 2)
- ARID3B (AT-rich interaction domain 3B)
- ABCA12 (ATP binding cassette subfamily A member 12)
- ZNF254 (zinc finger protein 254)
- H2AC14 (H2A clustered histone 14)
- SMR3A (submaxillary gland androgen regulated protein 3A)
- CTSC (cathepsin C)
- P3H1 (prolyl 3-hydroxylase 1)
- IFI6 (interferon alpha inducible protein 6)
- H2AC15 (H2A clustered histone 15)
- CES3 (carboxylesterase 3)
- SDC3 (syndecan 3)
- ITPKB (inositol-trisphosphate 3-kinase B)
- CORO7 (coronin 7)
- MTHFD2L (methylenetetrahydrofolate dehydrogenase (NADP+ dependent) 2 like)
- CD3D (CD3 delta subunit of T-cell receptor complex)
- IFI27 (interferon alpha inducible protein 27)
- ZFHX3 (zinc finger homeobox 3)
- NEAT1 (nuclear paraspeckle assembly transcript 1)
- STMN3 (stathmin 3)
- RCN1 (reticulocalbin 1)
- CCDC88C (coiled-coil and HOOK domain protein 88C)
- STARD5 (StAR related lipid transfer domain containing 5)
- NCALD (neurocalcin delta)
- OAS3 (2'-5'-oligoadenylate synthetase 3)
- NUP62CL (nucleoporin 62 C-terminal like)
- SULT2B1 (sulfotransferase family 2B member 1)
